Organism: Homo sapiens
Source: Enrichr library RNAseq Automatic GEO Signatures Human
Set type: genes differentially expressed between conditions of a GEO RNA-seq study

Up-regulated or higher (250):
ABCD4 AC007192.4 ACSM3 ADD3 AHNAK2 AHSA2P AK1 AL354822.1 ALDH1L2 ALDOC ALS2CL AMY2B ANKRD13D ANKRD20A5P ANKRD6 AOC3 AOX2P AP1G2 APOE ASNS ATG16L2 BAALC BORCS7-ASMT BTAF1 BTBD19
BTN3A1 C19orf38 C1QTNF6 CACNB1 CAPRIN2 CARD9 CARS1 CCNB1IP1 CCPG1 CD46 CDK5RAP3 CEACAM19 CEP164 CFAP410 CFD CH17-431G21.1 CH17-5A7.1 CHD2 CHRFAM7A CLIC4 CLSTN3 COL18A1 COL24A1 COL27A1 COL7A1
COL9A2 CREBBP CRELD1 CSPG4P12 CTNND1 DBNL DNAH1 DNASE2 DNHD1 DUXAP9 EEF1G ENDOV ENGASE ENO2 EPHB4 ERV3-1 EVL FADS3 FAM107B FAM229A FGF11 FKTN FMNL3 FTH1 GALT
GGT7 GOLGA6L9 GOLGA8A GOLGA8B GOLGA8R GOLGA8T GRIPAP1 GSDMB GSTM2 GTF2IRD2B HDAC10 HDAC6 HEMK1 HLA-A HLA-B HR HSD17B14 IL11RA INTS3 INTS6 ITGA2B JDP2 KAT2A KCNAB2 KCND1
KIF21B KIFC2 KLF8 LAMA5 LASP1 LBHD1 LOX LPAR2 LRP1 LRRC75A LTBP3 LY6G5B M1AP MAGED2 MAN2C1 MARCHF6 MARS1 MDM4 MNMIP1 MROH6 MRRF MSH5 MSH5-SAPCD1 MST1 MTRNR2L4
MTRNR2L6 MTRNR2L8 MUC1 MYO15B MZF1 N4BP2L2 NABP1 NAIP NBEAL1 NEIL1 NLGN2 NOP53 NPC2 NPIPA1 NPIPB5 NRBP2 NRN1 NSUN5P1 OBSCN OGT OR7E7P OSCAR OTOF P4HA1 PABPC1L
PAN2 PDE1B PFKFB4 PGGHG PHGDH PHYKPL PI4KAP2 PKD1 PLEKHG4B PLXNA3 PSAT1 PTPRF RAB43 RNF41 RP11-159D12.5 RP11-206L10.2 RP11-231C14.4 RP11-380G5.3 RP11-382A20.3 RP11-574K11.31 RP11-844P9.2 RPL10 RPL10A RPL13 RPL13A
RPL17 RPL18 RPL18A RPL21 RPL27 RPL29 RPL3 RPL30 RPL35A RPL37 RPL38 RPL4 RPLP0 RPS10 RPS14 RPS15 RPS15A RPS18 RPS19 RPS23 RPS27 RPS29 RPS3 RPS5 RPS6
RPS8 RRP7BP S100A1 S100PBP SCART1 SEC31B SERPINE2 SERPINF1 SLC17A9 SLC1A4 SLC7A11 SLC7A5 SMIM24 SPRED3 ST6GALNAC6 STAG3 STAG3L1 STX16 SYTL1 TBC1D10C TBC1D3I TCEA3 TM6SF1 TMC6 TMC8
TNFRSF10D TOMM7 TPM2 TPSB2 TRAF1 TRIM22 TRIM56 TRIM73 TSPYL2 TTC34 TTLL3 TUBGCP6 VEGFA VLDLR VSIR WARS1 WNK4 WSB1 YJEFN3 ZBTB25 ZMAT1 ZNF117 ZNF337 ZNF621 ZNF767P

Down-regulated or lower (250):
ADO, AEN, AKIRIN2, ALDH1B1, AMD1, AMIGO3, ANGPT1, ANKRD40, ARF6, ARL4A, ARL5B, ARRDC3, ASNSD1, ATF3, AURKA, BAG2, BHLHE40, BRD2, BRIX1, C21orf91, C2orf69, C3orf38, C5orf24, CBLL1, CBX4,
CBX8, CCDC117, CCDC137, CCDC59, CCDC71L, CCN1, CCNA2, CD34, CDC25A, CDCA2, CDKN2AIP, CDKN2C, CFL2, CH507-42P11.8, CHAMP1, CHCHD4, CISH, CITED2, CITED4, CLP1, COA7, COIL, COQ10B, CSRNP1, CSTF1,
DBF4, DCLRE1B, DDX20, DIPK2A, DNAAF2, DNAJA2, DNAJB1, DTX3L, DUSP6, DUSP7, EEF1A1P5, EIF1AD, EIF5, ELOA, ETV3, F8A1, F8A3, FADD, FBXO45, FBXO5, FEM1B, FEM1C, FJX1, FOXC1, FRAT2,
FZD7, GADD45A, GADD45B, GCC1, GRPEL2, GTF2E1, GTF3C4, GZF1, H2AX, H3-3B, HERPUD1, HHEX, HOXA1, HOXD13, HPDL, HSPA1B, HYLS1, ID2, IER5, IFIT3, IKZF1, IKZF2, IMP3, INKA1, INTS5,
IPCEF1, IRF1, IRF2BPL, ITPRIP, JUNB, KBTBD6, KBTBD7, KBTBD8, KLF10, KLF11, KLF5, KLF6, KLHL15, KLHL21, KPNA2, MACIR, MAK16, MAPK6, MARS2, MBLAC2, MCL1, MEF2C, MEPCE, MEX3C, MGAT2,
MID1IP1, MIDN, MOB4, MPHOSPH10, MRFAP1L1, MRPL17, MRPL44, MSL2, MSX1, MXD1, MYLIP, NAA30, NANP, NFKBIA, NKRF, NOB1, NR1D1, NRARP, NRBF2, NXT1, OBI1, OSGIN2, OTX1, P2RY1, P2RY8,
PCF11, PDE12, PDIK1L, PELO, PHAX, PIGW, PIM3, PLD6, PLEKHF2, PLK1, PNRC1, PNRC2, POLR1G, POP7, PPIF, PPM1D, PRDM13, PRMT2IP, PRMT6, PTP4A1, RABGGTB, RAP2B, RBM7, RIMOC1, RIOK2,
RIOX1, RNF139, RNF6, RP11-111K18.1, RPF1, RPP25, RPP38, RPUSD2, RRM2, RRS1, RSBN1, RSRC2, RYBP, SACK1D, SERTAD2, SIRT1, SIX4, SLC2A1, SLC30A1, SLC38A2, SMG8, SMIM15, SNX18, SOX4, SPRY2,
SPTY2D1, TAGAP, TENT5C, TIGD2, TIPARP, TLNRD1, TOB1, TOB2, TOPORS, TP53RK, TRIB1, TRIM13, TRMT10C, TRMT5, TSLIG3A, TTC4, TWF1, TWNK, TXNIP, UBC, UTP23, VANGL1, VPS18, WDR89, WEE1,
YTHDF2, ZBTB33, ZBTB39, ZBTB7A, ZBTB9, ZCCHC3, ZFP1, ZFP36, ZFP36L1, ZFP36L2, ZNF134, ZNF14, ZNF184, ZNF24, ZNF267, ZNF281, ZNF367, ZNF407, ZNF57, ZNF574, ZNF614, ZNF622, ZNF639, ZNF845, ZNF92

Gene list: Cdk7 Thz1 Alters Ends GSE102243 7
Study: GSE102243
